17beta-estradiol_mouse_cervical tissue_GSE46890_ligand:119
Mus musculus, Enrichr library Ligand Perturbations from GEO

Study: GSE46890
Set type: genes differentially expressed after treatment with a ligand
Resource: http://www.ncbi.nlm.nih.gov/geo/

Up-regulated or higher (348):
Muc21, Lrg1, Cxcl13, Slc12a2, Krt1, Gfra1, Serpinb9b, Gm11545, Slc34a2, Apobec2, Slc25a48, Ikbke, Wnt7a, Trim10, Tap1, Gbp2, Ccl28, Dmbt1, Il1b, Apol7a, LOC100048884, Csf3r, Zc3h12a, Tgm2, Irgm2,
Tnfsf10, Cyp21a1, Rgs4, Pmaip1, Tnfaip2, Itga8, Myh14, Trgv6, Unc5cl, Gsto1, S100a8, Serpine2, Bcl2l15, Plet1, Rbp1, Nlrc4, Cxcl2, Hp, Lpo, Irf4, Star, Mgat4c, C1qa, Clca1, Trim15,
Gdf6, Itga6, Upk3bl, LOC435333, BC048546, C77370, Ano5, Adamts4, Slc5a9, Gbp3, Lilra5, Milr1, Gm3579, Tnip3, Krt10, Tnfaip3, Mtss1, Tmt1a2, Siglec1, Itgb6, Krt84, Sh3bgrl2, Alox15, Mup2, Cacna2d3,
Cd72, Uck1, Gcnt3, Wwc1, Slco4a1, Lipn, Acp5, Igkv19-93, Lamb3, Slc26a4, Gvin-ps3, Egfl6, Slc6a14, Cd300lf, Cxcr2, Pnoc, Kng2, Cxcl10, Fpr1, Gvin2, Cracdl, Prss22, Ca12, Gad2, Irf7,
Itgam, Cbln1, Bhlhe41, Pgpep1, Lif, Gys2, Cd274, Inhba, Rdh10, Kap, Bst2, Hcrtr2, C4a, Spp1, Clca2, Mrgprb2, Ppp1r3c, Ppbp, Cd14, Cmbl, Scgb3a1, Clu, B3galt1, Acsm3, Tbxas1,
Trem1, Prss27, Pik3c2g, Slc5a8, Ret, Fam3c, Klk9, Mcemp1, Acsl1, Thrsp, Slc27a2, Clec4e, Il1a, Ighv1-26, Lrat, Clec10a, Gpa33, Sprr2b, Acaca, Rerg, Mup7, Mgl2, A4galt, Igfbp2, Ada,
Cfb, Aspa, Serpina3f, Mrgprb3, C6, Tuba8, Gm4841, Stc2, Chi3l1, Ms4a4a, Cyp2e1, Ccdc88b, Atp1a2, Mmp12, Zfp872, Cbs, Fcgr4, Enpp2, Agt, Nos2, Lvrn, Coch, H2-Q5, Cited4, Serpina9,
Prg4, C87977, Mmp8, CLCA4, Loxl4, Atp9a, Slc39a4, Pck1, C2, Lilrb4b, Gm2042, Ntn1, Tmcc3, Cd163, Iigp1b, Chil3, Smpd3, Gdf3, Hdc, Mmd2, H2-DMb2, Padi1, Ighv1-72, Ighm, Mup6,
Nedd9, Tex2, Tmem100, Klhl31, Pglyrp4, Lilrb4a, H2-Eb1, Mmp7, Cfd, Akr1c14, C4b, Noxo1, Hgfac, Sectm1b, Clec4d, Rasd1, A2m, Padi2, Sprr2d, Cpe, Ccl12, Ccr1, D17H6S56E-5, Cxcl16, Aoc1,
Irgm1, Pcyt1b, Myl4, Qsox1, Lypd8, Fndc10, Clstn2, Slc27a1, Iigp1c, Vsig4, Lpl, Cp, Cntn1, Mup4, Ifitm6, Foxc1, IL1F9, Pigr, Lrrc25, Tmprss11g, Pcdh17, Fasn, Slc38a5, Alox12e, Pfkfb3,
Calb1, Sfrp2, BC023105, Ccl3, Fcrl2, Npr3, Ctss, Csf1r, Sftpd, Pak3, Plaur, Grem2, Cfi, Cxcl5, Gch1, B4galt5, Spns2, Bst1, H2-Q6, Thbs1, Ovgp1, H2-Ab1, Slc15a3, Tnf, Gda,
Igkv1-117, Atp13a4, Tmem176a, Tgtp1, Csf3, Dcpp1, Osbpl3, Tnc, Cd3g, Ptgdr2, Cd74, Ccn2, Lbh, Zbtb8b, Clec14a, Mmp13, Lypd8l, H2-Q8, C4bp, Mup3, Ccl8, Acod1, Fgd3, Fcgr1, Stat1,
Colgalt2, Ltc4s, Tlcd4, Mup20, Mapk13, Ephx1, Selp, Alpl, Adig, Plat, BC005685, Hk2, Gm12250, Mlip, Nlrp3, Ngp, Nox1, Pea15a, Cldn2, Slfn4, Gvin1, Itga11, Retn, Uox, Siglech,
Sprr3, Tnfrsf1b, Lair1, Ltf, Stfa2, Gbp5, Arl14, Lamc3, Lrrc55, Saa3, Oas3, Zbp1, Psmb8, Oxtr, Serpinb12, Pim1, Cxcr6, Cxcl17, Ptpn18, Pglyrp1, Slc5a1, S100a9, Pde8b

Down-regulated or lower (252):
Gpc6, Fmod, Tmem54, Slc29a1, Olfm4, Zfp931, Nkain3, Prss29, Atp6v0d2, Snord35b, Filip1, Ptpn5, Snora3, Uts2, Tgm3, Cyp2f2, Sh3rf2, Ccne2, Ak5, Scara5, Bcas1, Trpc6, Cpa3, Id2, Pinlyp,
Nkg7, Gria4, Itih5, Synpo2, Tmem97, Lum, Kdelr3, Meg3, Klhl4, Mir505, Pnet-ps, Plk1, Sgpp2, Rdh12, H4c4, Snora73b, Gria3, B3gnt5, Itga1, Aox3, Rny1, Cks2, Klra4, Fmo2, Snord73b,
Ly6g6c, Zfas1, Hspb6, Mme, Snora74a, Col4a6, Popdc1, Pvt1, B130024G19Rik, Acta1, Trhde, Snord35a, Gzmg, Scarna13, Avil, Gzmb, Sptssb, BC048679, Ncr1, Nrk, Col14a1, Snord104, Snora44, Pcbd1, Fhl1,
Ca4, Six1, Gzmf, Serpinb3b, Lsp1, Igf1, Snora61, Prap1, Gpm6a, Akr1c19, Ces2g, Lrrn1, Fam111a, Snord87, Map2, Gxylt2, Spdef, Cldn8, Snora69, Has2, Stmn1, Gp2, Snora21, Krt78, Actc1,
Snora52, Ecm2, Klrd1, Itlnb, Fat4, Pdlim3, Angptl7, Asf1b, Ccnb2, Rfc4, AF357355, Tmem132c, Upk1a, Bub1, Myocd, Vsig1, Tceal9, Ear2, Igfbp5, Rpa3, Sfrp1, Ugt2b34, AW551984, Krtap3-3, Trex2,
Snora23, Serpinb11, Fhl5, Serpinb3c, Ctla2a, Serpinb2, Snora7a, Snora31, Upk1b, Klrg1, Grpr, Lce3c, Rorb, Snord68, Ano1, Cyp4a12a, Ccna2, Snora34, Scube2, Sgo2a, Snora28, Spink1, Rnu2-10, P2ry14, Lama4,
Knl1, Ear10, Raver2, Vsnl1, Elovl2, Snord118, Rab9, Ldb2, Ear12, Hmgcs2, Snord34, Prrg1, Cyp2c55, Klk7, Cenpk, Spock2, Tff1, Mki67, Cd63, Ctla2b, Sh3bgr, Hacd1, Serpinb10, Ptgis, Cnn1,
Mfap5, Cdc7, Sprr2g, Ccnb1, Snord3a, Pclaf, Rgs2, Mcm6, Obp2a, Abcb1b, Aadacl2, Agr2, Sult1d1, Kprp, Aqp9, Crct1, Rn4.5s, Mfap4, Sptssa, Gpr83, Serpinb7, Jazf1, Islr, Gpr15lg, Prr11,
Elapor1, Des, Sv2b, Mis18bp1, Pln, Ca1, Ptn, Tcf23, Synm, Snhg17, Hmmr, Snora73a, Gm11992, Abi3bp, Slitrk3, Cdk1, Snord82, Aldh1b1, Pdzrn4, H2ac15, Plcb4, Srpx, Kif11, Il13ra2, Cyp4a12b,
Speer8-ps1, Prss28, Ncapg, Snord32a, Cthrc1, Slc24a3, H2bc7, Rnu5g, Snord53, Kcnma1, Gm11810, Snord47, Snord52, Rpl39, Cxcl15, Mcpt4, Depdc1a, Lce3a, Maob, Ect2, 1700048O20Rik, Krt76, Lrrc7, Dapl1, Muc5b,
Efemp1, Snora16a
